Salmonella typhimurium Macrophage 48hr GSE67427
Homo sapiens, Enrichr library RNA-Seq Disease Gene and Drug Signatures from GEO

Study: GSE67427
Set type: genes differentially expressed between conditions of a GEO RNA-seq study
Resource: http://www.ncbi.nlm.nih.gov/geo/

Up-regulated or higher (498):
METRNL, FURIN, ZFP36L1, TFE3, BCL6, CLEC5A, CRKL, ZMIZ2, IDS, NCF1C, ATP11A, P4HA1, CTSH, NUP98, DUSP1, ITGA5, MYH9, AKR1B1, SESN2, RNF149, CKAP4, ELL2, ARAP1, FBXW5, ALOX5,
SLC31A2, PSMA6, PTGS2, ADAR, SLAMF8, PRRC2C, FCGR3A, CRIM1, SH3PXD2B, TNFAIP3, GNA12, RHOU, CXCL3, NIBAN2, TMBIM1, NFKBIA, PLXNB2, LIMS1, MYD88, NAMPT, SDC4, TIMP1, DDX3X, SOD2, PAPSS1,
DNM2, CYB5R3, IL1RN, MSC, FCER1G, CD44, GRB2, SLC39A1, ABCC3, YWHAG, SLC8A1, ST3GAL1, ABCC1, ACSL4, SLC7A7, JAK3, PGK1, WNT5A, ITGB3, PPP1R18, KREMEN1, MARCKSL1, TMPO, CSF1R, SEMA4B,
MYO1G, CCL5, FAM168A, TIMP3, MAFB, LYN, LTBP2, CD163, TRAF1, DOCK8, DMXL2, CITED2, GPR84, LCP1, DPYD, BCL9L, FPR2, IFNGR1, BASP1, MAPKAPK2, SLC7A5, PSTPIP2, IL7R, CCL3, MCL1,
TNFRSF1B, ABR, PREX1, TLN1, NUP62, HLA-B, SOCS3, ST3GAL2, SLC25A37, AHR, SMOX, OLR1, CHST15, SLC2A3, MINK1, ADAM10, NFKB1, PIM3, PID1, APP, S100A8, SLC43A2, LSS, ZNFX1, CYP1B1,
CSF2RB, CD82, ATP2A2, CD164, PIK3AP1, GAB2, CXCL1, TM9SF4, CXCL2, NOTCH3, H1-0, PTPRJ, LAIR1, EREG, CA12, RRAD, ACTN1, STEAP3, ADAMDEC1, HSPA1A, PCNX1, PLSCR1, C3, GLG1, ARF1,
NINJ1, BHLHE41, LRP1, SRC, PTPN1, MACF1, AQP9, DNAJC3, VASP, HLA-E, PEA15, MMP14, EHBP1L1, BRD2, LILRB4, SYNGR2, QSOX1, PHC2, FNDC3B, MTF1, SDCBP, STOM, LILRB2, SLC5A3, SLC1A3,
TAP1, CYP27B1, ITGB2, MYH11, TMEM50A, MT1H, LAMC1, MPZL1, KIFC3, IFNAR1, FMNL3, MLLT6, TNS3, MT1G, SIRPA, RUNX1, MT1E, RAI14, SLC2A6, ARHGEF2, TNIP1, DYNC1H1, PNRC1, HIF1A, ZEB2,
GCH1, SPTAN1, SLC11A1, MSN, TPM4, MS4A7, MT-ND5, ADORA2A, VEGFA, LIMK2, ATP13A3, IL13RA1, ANTXR2, ZFAND5, DTX2, EHD1, FOSL2, NDST1, MMP9, HCK, ADM, MARCKS, IRAK2, SLC16A3, NFKBIZ,
PKM, AZIN1, CALM1, RELT, PTGES, TYMP, ARL6IP5, GRAMD1A, CCL2, CD53, COL7A1, UPP1, TCIRG1, CLEC4D, S100A9, SLC6A6, PICALM, TNFAIP2, COLGALT1, HIPK2, HLA-A, PLAUR, MT2A, C5AR1, CD86,
RAPGEF1, HLA-C, SCARF1, IL1B, GLUL, MMP19, GBP5, PLK3, GNS, MAP1LC3A, PRKCD, MMP2, MT1F, SLC3A2, ETS2, LASP1, WNK1, PDE4A, ZC3H12A, AGRN, PFKFB3, TLR2, TOM1, IFNGR2, DUSP4,
CEMIP, FCGR2A, FMNL1, NLRC5, ZSWIM4, RNF144B, PILRA, CD226, MT1M, SPEN, ITGB1, HLA-F, SEMA4A, PDE4B, MXD1, TFRC, IL2RG, FAM20A, B2M, NCEH1, C1orf122, EPB41L3, NKG7, PTPRE, NRP1,
SLC39A14, ACSL1, BCL3, OLFML2B, CXCL8, TGOLN2, DENND5A, GK, H3-3B, SAT1, CD300E, CCDC69, ATP2A3, FLOT2, CXCL16, TMEM132A, CTDSP2, SON, LILRB1, TREM1, PDLIM7, ARHGEF11, PTPN12, LY6E, SLC1A2,
CYBB, SUSD6, ABCG1, WTAP, IL10RA, CES1, SDC2, SEMA6B, RNF213, AGFG1, TSC22D1, C1QTNF1, SPHK1, CXCL6, MTMR3, LRRK2, CD48, ADPGK, PPBP, CLU, PTPRC, DSE, YWHAZ, MAP2K1, CEBPB,
NOTCH2, SERPINA1, EIF4G2, SAMSN1, SBNO2, ARF3, IGF2R, TNFAIP6, PNKD, CYTH1, CFB, HS3ST3B1, FTH1, ITGB8, RELB, CHST11, NCSTN, MT1X, NFE2L1, ABL1, RHBDF2, RILPL2, COXFA4L3, NR1H3, SLC7A11,
CCL4, ADAM9, NFKBIE, H6PD, DNAJB6, PLXND1, KLF13, NDRG1, COPA, DDIT4, G0S2, GRINA, FLNA, TBC1D9, SIGLEC10, SNX10, EP300, CLEC4E, CNP, SPPL2A, PRKAR1A, NPTN, VCAN, ICAM1, CFLAR,
IL4R, IQGAP1, PPIF, LDHA, MT1L, SERINC1, LRP10, NECTIN2, ADGRE2, IER3, PLA2G7, CTSL, NCF1, IDO1, SLC39A8, IL17RA, MERTK, CD38, C3AR1, NCF1B, KYNU, ZBTB7B, B4GALT1, SCARB2, ATF5,
KDM2A, UBE2D3, CHST2, RNF19B, SRGN, LEPROT, ANPEP, GPAT4, GTPBP2, TPI1, ACTR2, GNB1, ASAP1, PXN, DOCK4, GNA15, FYN, ITPRIP, ACP2, DDX17, CD14, BCAT1, CLIC4, NR3C1, PLEC,
NFKB2, SRRM2, PDPN, NDP, CDC42SE1, TP53INP2, DDX5, RAC2, LRP12, FCAR, IL4I1, AL513122, CRISPLD2, CPD, AKAP13, TGM2, DUSP6, UBR4, STAT3, TGFBR2, TMEM165, DRAM1, CMTM6, GALNT2, NCOA4,
ADAM8, THEMIS2, IL2RA, HK2, SLC30A1, AMPD3, TMEM127, APLP2, RAP1B, NBR1, SLAMF7, ENG, PGD, BTG1, CD55, NAMPTP1, OSCAR, TXNIP, PDE4DIP, JUNB, PRRC2A, ITGAV, PTAFR

Down-regulated or lower (498):
FAU, CALM3, RPL32, HMGB1, C1QA, OAZ1, EIF3E, CLEC11A, MARCO, EIF3CL, MKI67, CPVL, EIF4A1, BLVRB, PYCARD, AKR1A1, MT-ND3, RPS20, CTSD, C1QC, KLHDC3, RPL37, RPL23AP42, RTN3, FCGRT,
SOD1, TUBB4B, GMFG, CALR, H2AX, COX5B, ARHGDIA, ATP6V0D1, S100A10, RPL26, ADA2, AHNAK, GLIPR1, RPL37A, GALM, RPN2, LDHB, RPS17, NDUFS5, HSP90AB1, MACROH2A1, CTSZ, MXD4, VIM, DPP7,
DDOST, MSR1, SLC25A6, PLCB2, PARK7, CST3, MZT2B, CFD, LMNA, FCN1, NAGK, H2AZ1, RPS18, RPS27, COX7B, NACA, RPS24, CD37, RPL39, CORO1A, SRP14, SPP1, CTSK, SCPEP1, ANKH,
SCAMP2, MDH1, LGMN, ARPC3, NCF2, PRDX1, TECR, CHI3L1, NUCLEOLIN, RACK1, EEF2, UQCRC2, COX7C, TPSB2, COPE, TMEM219, SERF2, CTD-2192J16, RPS14, RPL31, NDUFA1, RPL35A, PRKCSH, RNPEPL1, ELOB,
RPS4Y1, UQCRH, RPS8, FUCA1, ADAP2, S100A4, FXYD5, BSG, MTRNR2L6, CEBPA, NOP53, RPS21, PTMS, MNDA, LRRC75A, RPL24, RPL4, SAMHD1, LGALS1, RPLP0, ACE, ANXA2, HLA-DRB4, MRC1, RNF130,
PSAP, ABHD12, RPL7A, APOC1, TUBA1B, TSPAN4, SLC7A8, TUFM, RNH1, EIF3D, TNFSF13, ARPC4, CAPNS1, FN1, PEBP1, HSPB1, NPL, RPL10A, LST1, ARPC1B, LPAR6, CYP27A1, EIF3C, HNRNPA2B1, HLA-DPA1,
SNRPD2, TUBB, HSP90AA1, RPL36AL, LRPAP1, RPL13A, RPL30, TYROBP, RPL19, RPS26, MMP7, QARS, ARL6IP4, PARL, RPS3A, GPX1, SLC25A3, ATP5PO, COX8A, NAP1L1, PCBP2, EMP1, RPS23, P4HB, HSPA5,
KPNA2, TIMP2, RPL21, GSTO1, RPL36A, RNASE6, NPM1, EIF3H, LGALS9, SELENOP, PTPN18, ATP6V1F, KIAA0930, RPS12, PLA2G15, COLEC12, RPLP1, ARHGAP4, ITGAX, UQCR11, RPL5, NME2, BRI3, GSTK1, TUBA1C,
RPL28, VAT1, RPS29, RPL35, HTRA1, RPL27, RPS28, RP11-572P18, IDH2, SCD, FES, CSTB, PABPC4, RPS4X, MT-ND2, TACC3, ATP5F1A, ATP5MC2, ECHS1, RPS11, RPS6, SGK1, ATP5F1B, RPS25, NUCB1,
RNASE1, CD74, ATP6V0E1, RPS2, YBX1, PPIA, RPS27A, NCF4, UBB, GNPDA1, RAP2B, STAB1, LTA4H, NPC2, MTATP6P1, RPS7, RPLP2, SLC37A2, TK1, UBXN1, HOMER3, TPCN1, HLA-DPB1, PPT1, MRC2,
MFSD12, GUSB, COX6C, ARL4C, MICAL1, S100A6, PPIB, ANXA6, RPL15, RPL18A, EIF3L, RENBP, CD68, PDIA6, TKT, MT-CYB, POLR2L, MT-ND4, CYB561A3, MT-CO1, ATP5F1C, TOMM7, COX6A1, MTRNR2L1, HLA-DMB,
FKBP8, BCAP31, NDUFV1, MYL6, MT-CO3, HADHA, HCST, RPS5, CD63, UBXN11, LSP1, TUBA1A, RPSA, CORO7, GRN, RPS13, RPS9, EEF1G, NDUFB9, FBP1, VEGFB, MTND1P23, SH3BGRL3, RPL8, TREM2,
KCNAB2, CTSB, ERGIC3, COTL1, PFDN5, IFI30, CD9, TMSB4X, DPEP2, GDI2, EIF3K, RPL34, DBP, AP2A2, MTRNR2L8, JAML, ZYX, RPL13, ATP5F1E, CD81, HLA-DRA, CLTA, MT-CO2, AP2S1, OXA1L,
CAMK1, JPT1, TGFBI, GPNMB, MT-ND6, CRTAP, MS4A4A, PFN1, NDUFB2, HMGN2, RPS15A, HAVCR2, RPL12, UBA52, GSTP1, ATP5PB, RPS15, CEBPD, HLA-DQB1, PLTP, RGS10, MTRNR2L12, CFL1, AIF1, CD163L1,
F13A1, MS4A6A, COXFA4, RPL14, CAPG, RPL6, CHCHD2, ATP5MF, AP1B1, H2AZ2, CTSS, EVL, GM2A, CD4, ANXA11, EEF1A1, PABPC1, HEXA, LIPA, GABARAP, NUPR1, RPL9, UQCRB, SLC25A5, MT-ND1,
STMN1, HLA-DMA, HDLBP, RCBTB2, RPS16, CORO1B, PIK3IP1, RPL23, UQCRC1, TALDO1, ECM1, RPS19, RPL10, LAMTOR4, CRABP2, CD59, SLCO2B1, TSPO, HMOX1, RPL27A, RPS3, MPP1, VAMP8, GNAS, NDUFA13,
RPL22, RNASET2, RAB32, ACP5, PTMA, CAPZB, SERPINB6, PSMB10, SNX2, IFI6, EEF1B2, COX6B1, MGAT1, APOE, TOP2A, CALM2, GPX4, PLD3, RNASEK, BST2, RPL29, EEF1D, ATP5MC3, COX4I1, ATP5MG,
RPS10, RHOA, ERP29, MAZ, ACADVL, RPL23A, SSR4, ACTG1, MFSD1, TBXAS1, PARVG, HLA-DQA1, RPL18, GLMP, AC010970, QPRT, POLR2E, ACTB, TMSB10, ITGB5, RPL3, SNX6, PITHD1, HSP90B1, RPL11,
LY86, CCDC152, BTF3, RPL36, USF2, TPD52L2, S100A11, HLA-DRB5, NISCH, GUK1, LGALS3BP, RPL41, CD99, EIF4B, RPL38, ANP32B, LAPTM5, LGALS3, DAB2, TPT1, COX5A, CD52, C1QB, MT-ATP6, RPL7,
DBI, TNFRSF14, ARHGDIB, ITM2B, MPEG1, DNASE2, GSN, HMGB2, HLA-DRB1, RPL9P8, HNRNPA1, TLE5, SND1, SDC3, TMEM37, KLHDC8B, ARHGAP45, EIF3F, SIGLEC1, SORBS3, RPL17, HEXB, ATP6AP2
